# STAU1

Organism: Homo sapiens
Source: Harmonizome dataset CM4AI KOLF21J CRISPRi Gene Perturbation Atlas
Set type: gene perturbation
Association: gene-gene perturbation associations by differential expression of gene A following perturbation of gene B
Measurement: gene expression by RNA-seq

staufen double-stranded RNA binding protein 1. Staufen is a member of the family of double-stranded RNA (dsRNA)-binding proteins involved in the transport and/or localization of mRNAs to different subcellular compartments and/or organelles. These proteins are characterized by the presence of multiple dsRNA-binding domains which are required to bind RNAs having double-stranded secondary structures. The human homologue of staufen encoded by STAU, in addition contains a microtubule- binding domain similar to that of microtubule-associated protein 1B, and binds tubulin. The STAU gene product has been shown to be present in the cytoplasm in association with the rough endoplasmic reticulum (RER), implicating this protein in the transport of mRNA via the microtubule network to the RER, the site of translation. Five transcript variants resulting from alternative splicing of STAU gene and encoding three isoforms have been described. Three of these variants encode the same isoform, however, differ in their 5'UTR. [provided by RefSeq, Jul 2008] (NCBI Entrez Gene Database, 6780)

Increased expression (214):
THPO, CARD14, TREM2, IYD, SCGN, MS4A4A, PI16, BSND, SPAM1, TMEM176A, LY86, RHOXF2B, PRB4, OASL, HDC, SLC22A16, HNF4A, CFHR4, TPBGL, KHDRBS3, FAM187B, FABP1, CELA3A, ZNF182, RABGAP1L,
OXCT1, TTLL8, COPG1, SPDYE11, HBZ, BFSP2, TAS2R13, TRAM1, PECAM1, INSM2, TNFSF14, AFM, OR10A4, C8orf48, ARHGAP36, ZNF716, GPR26, SPINT3, MRC1, LOC124906892, CABCOCO1, CCN6, DEPP1, TMEM275, GMCL2,
ARX, OR10H1, GPX5, BNC1, FREY1, PPDPFL, COXFA4L3, SPATA31F3, TEKTL1, SPATA31H1, CIMIP2C, SPDYE8, NOTCH2NLB, GNG5B, LHFPL7, OR2T8, SPRR2A, CFAP45, MIA, AWAT1, TFEC, MSX2, C10orf67, CBLN2, ANXA10,
SMARCA1, INSRR, CELA2A, SAG, ABCA8, LRRN4CL, MOV10L1, TAS1R2, FGFBP3, C7orf57, RGS21, BARX2, ACTA1, FAM177B, ZMYND10, PDCD1, CALML5, HELT, WDFY4, DHH, OXGR1, RGCC, PATE4, CYP24A1, EPO,
GH2, MMP1, COL22A1, LY6G6C, EPHA10, ZNF479, ONECUT3, KRT16, UGT2B17, KAZALD1, KLF1, FAM163A, RSPH10B, WNT7B, AGXT2, P2RY10, CYSLTR1, CTAGE9, MUC13, VWA3B, C10orf120, LYL1, PHOSPHO1, IL40, IL9R,
KIR2DS4, ABRA, GCGR, RGS4, MYLK3, SERPINB5, SERPINA12, CPN2, WNT10B, EPHB3, FAM9B, WNT2, GOLGA8M, PRDM8, OIT3, MYL2, SPACA7, CSTB, TMEM52B, CD226, SLC4A1, CDH17, PSG11, ADRA1B, PADI4,
SYNGR4, F13B, TECRL, IL33, RGS8, PSG6, LHX3, NEUROD4, SOSTDC1, GCSAML, PTH2, SGF29, REP15, ATP1A4, C1orf94, XRN1, NELFB, DHRS11, STOM, TMEM233, NSF, N4BP1, DNALI1, TNFAIP8L2-SCNM1, PABIR3,
KTI12, ATP5MC1, FARSA, PLEKHA1, RAP1GAP2, TBK1, CTNNAL1, TAF1B, ARSK, ADCY2, HIGD1A, DLL4, SHE, SIRT3, PTPN22, CTRL, SYT15B, LARP7, BCAS4, ZNF462, ERN1, RALGAPA1, POFUT3, ISM1, KIAA1549,
CD160, FBXO7, VPS13C, TBC1D17, TRMT61A, ERVFRD-1, SYNGAP1, METRN, HMCN1, MBNL1, PPIL4, PFDN4, GDPD1, PDE3A

Decreased expression (107):
C1QTNF1 OR51I2 LIPH SPDYE2B MFNG PMP2 MAMDC4 BTNL2 HJV PDF FAM110B C8orf74 GUCY1A2 CSRP3 UCN HCRTR1 SYT15 ALPK2 C11orf87 GATA4 PLET1 PPP1R14D SERPINB8 LOC122526780 RELT
PLA2G2C CTXN2 ADAMTSL4-AS2 TEX19 TEKT5 DNAJC19 USP11 TCTN1 DKK2 JPH2 RNASEL ADAM12 NPY ACTC1 ST6GALNAC3 CACNB3 EBPL STAU1 GABBR2 BOP1 PDXDC1 DGAT2L6 TMPRSS5 FOXP2 EGF
MUC12 TACR3 CLNK PRKCD ZFP28 SCARF2 UPP2 LOXHD1 ZC3H7B KDM5C BTNL8 PNLDC1 ZNF418 ZNF514 QPCTL CMYA5 ARL6 CER1 ESR2 DPH6 MKX COMMD7 HSPA5 KIF6 CLDN23
SOCS1 LOC124904542 UBE2L5 IKBKG METTL2B B3GAT2 GOT1 MGRN1 NRG2 ZBTB41 TTLL2 MST1R CTDSP1 PKNOX1 PSEN2 LIN7B ERGIC3 PSMB5 THYN1 DNAJC17 SNRNP25 WDR83OS BNIP3L CSRNP2 DLAT
NOL3 SLC60A1 PEX7 XTBD1 CDC40 FUT1 ACTR1B
